Organism: Homo sapiens
Source: Harmonizome dataset LINCS L1000 CMAP CRISPR Knockout Consensus Signatures
Set type: gene perturbation
Association: gene-gene associations by differential expression of gene A following perturbation of gene B
Measurement: gene expression by L1000 assay

Increased expression (250):
XIC, A2M, MEF2C, PEG3, CA2, KRT19, DLK1, SCUBE2, HLA-DQA1, RTN2, TFPI, VAV3, IGFBP5, EIF5A, IGFBP4, GAPDH, KRT15, EPCAM, FKBP1B, TACSTD2, CGRRF1, HMGB3, PCLO, PLIN2, CHP1,
GTPBP8, SLC27A3, KRT5, TMEM176B, ENC1, PRKAR2B, COG2, COL3A1, PHLDA1, COL15A1, NDN, PTP4A1, PDZK1, KRT7, SATB2, SORBS2, LUM, DCT, RB1, SPR, CDC42, HIC2, CDH1, SLPI, ARID4A,
S100A4, COL1A2, LPAR6, BEX4, OLFM1, FGFR3, MB, TSPYL5, CCNA2, NRGN, LYPLA1, INTS6, KAZN, RAB25, MT1E, ANKRD10, CLDN7, PREPL, SUSD4, GULP1, FXYD6, KRT13, SPTAN1, ACP5, FXYD3,
MS4A3, PLAAT4, ARHGDIB, HHEX, CRISP3, NR2F1, FAM234B, AZGP1, GLUL, PITPNC1, CBFA2T3, KRT23, MT1F, PLAT, EEF1E1, NDUFA6, SLC3A1, SCGB1D2, TMEM176A, SPEN, SEMA6A, GREB1, PDGFRA, BAG3, COBL,
COPS4, SVIL, RPRD1A, ITGAE, GRB7, CLEC11A, HIRA, TNNT1, ASB13, MBOAT7, STMN1, LAMP5, ARMCX2, AKR7A2, LMNB1, HMG20B, KCNK3, PDP1, EHF, TEX30, PER2, COL6A3, TMEM168, STIMATE, GJA1,
PDE4A, TTN, GTF2I, SCGB2A2, KIF1B, TMEM158, BLTP2, PDZRN3, ARHGAP29, MOB4, DCXR, LRRC8B, AXIN1, S100P, POLG2, CD40, TST, C1orf115, CELSR2, NCAM1, CYP2B6, SPINT2, COG5, DNAJC12, CCND2,
EEF1A2, RBX1, CHERP, ABCD3, FJX1, MEX3D, HYOU1, NELL1, CP, CEP57, LOC283683, CLDN4, GNG4, DACH1, RNASE6, NKX3-1, RCBTB2, TKTL1, GLCE, NOTCH1, CSRP3, CPB1, TSPAN12, BEX1, HACD3,
TRMT5, SLC25A11, CILP, CCP110, YME1L1, SCGB2A1, CHGB, FMO1, DLGAP5, WASF1, DCHS1, HEY1, BRINP2, CRELD2, ACTR3B, RAD51C, PBX1, TMED5, DPH2, CDCA4, ANKRD46, DNM1L, PPP2R1B, THAP12, H1-10,
ZNF652, H1-0, DNAJA3, KIF20A, COL6A2, FGF14, AIMP1, ALDH1A2, C1D, TFCP2, DMBT1, TSPAN1, NDP, MPC1, MINDY1, GLRX5, CNOT8, TCEAL9, PIP5K1A, BMI1, HS2ST1, PDE2A, ARNT2, BAZ1A, YTHDF2,
DSP, PLK2, LDB2, ABHD10, POLR3K, NREP, ARL6IP1, CRLF3, GINS1, KIF18B, ERI2, SMAD5, TRIM13, PPAT, AQP3, TIMP3, GFRA1, MAGEA12, DLD, SEPTIN9, CAMK2N1, CCNF, ADCY1, DCTPP1, MGP

Decreased expression (250):
BAMBI, AKR1C3, RPS4Y1, ACKR3, ASS1, ABHD4, BHLHE41, ATF3, CXCL5, FNDC3B, ADM, AKR1C2, AMIGO2, NDRG1, IFI44L, UCHL1, SORL1, FABP4, ITGB4, RELB, S100A8, ALCAM, NPC2, CYTIP, DNAJB2,
PFKP, EIF1AY, AKR1C1, BMP2, OAS3, DIPK1A, HERC6, PWP1, IGFBP6, GRB10, OPTN, KDM3A, GATA6, SLC1A1, GALNT2, ITGAV, AKR1B10, ISG20, ACSL1, LRRN3, XAF1, HBB, HERC5, MX2, EGR1,
S100A9, SULT1C2, SLC39A8, CSRP2, MFAP5, LOX, CALB1, IFI44, SPOCK1, FOSB, SLC2A5, SPATA20, PLIN1, VSNL1, MATN2, SQLE, VLDLR, ADIPOQ, GPX2, DRAM1, TSPAN8, PPP2R2B, CST7, IFIT3, OASL,
USP18, PLOD2, COMP, PLAAT3, ST3GAL5, IL1B, IFIH1, AHNAK2, CXCL2, MX1, CXCL11, S100A12, DDX42, IFI27, OXTR, SLC7A11, LGALS3BP, UFM1, UBE2L6, BTG1, ABLIM1, PFKFB3, KLF2, ACSL5, IFI6,
NRCAM, GALNT10, ECPAS, ANXA1, CAV1, AIM2, ACOT9, TAOK3, MCAM, FEZ1, LGALS4, LAMP3, KIF2C, CHRDL1, KDM5D, GARS1, ZFP36, YBX3, S100A10, TUBB2B, CD99, ALDH2, COL11A1, CDKN1A, SPINK1,
LHFPL2, CCN2, LAMB3, SP110, IFIT1, GADD45A, SLC2A1, PPIC, MVP, ENO2, CLTB, GBP1, IKZF1, RIPK2, MLEC, SEMA3C, ATP2B1, SAMD9, EPHB2, OAS2, LPIN1, CRYBG1, SAT1, OAS1, TWIST1,
IL15, IRAG2, MECOM, IFI16, ERAP2, ODAM, GRK5, GPNMB, LYPD1, CHST3, TGFBI, TENM1, MET, ME3, RBMS1, TMEM255A, G0S2, SV2C, CDKN2A, PLPP1, PDZD2, SAMD4A, ROBO1, VWF, MYRF,
HACD2, MYO6, RGS2, SCD, NDRG4, TJP2, ISG15, CFI, CXCL14, MORC4, FSCN1, DDX3Y, EPB41L4B, CDH17, CTSV, CIDEC, TLR2, RDH5, FOXO1, ENAH, NEDD4, ERP29, TLCD3A, ENPP2, PIR,
CHN1, MEN1, SP100, ADAMTS1, ATP8A1, KLF6, PHGDH, RCAN1, YTHDF1, STK38L, TUBA4A, PTN, PNMA2, UXS1, RRAGD, PIEZO1, TNFAIP8, GLIPR1, PXN, PDCD4, NCF2, GABARAPL1, DMD, OSBPL2, RFTN1,
TRIM22, KLF7, EML1, CSF2RB, NFKBIA, RRAGC, ITGA5, JUNB, CARS1, INHBA, C1QTNF3, ALDH3A1, RAB9A, ARL6IP4, NADSYN1, MEOX2, TFF2, LGR5, KCNN4, CYP1B1, PSAP, BCAT1, CEACAM5, ARAP2, GRINA

Gene set: METAP2
methionyl aminopeptidase 2. This gene is a member of the methionyl aminopeptidase family and encodes a protein that binds 2 cobalt or manganese ions. This protein functions both by protecting the alpha subunit of eukaryotic initiation factor 2 from inhibitory phosphorylation and by removing the amino-terminal methionine residue from nascent protein. Increased expression of this gene is associated with various forms of cancer and the anti-cancer drugs fumagillin and ovalicin inhibit the protein by irreversibly binding to its active site. A pseudogene of this gene is located on chromosome 2. [provided by RefSeq, Jul 2008] (NCBI Entrez Gene Database, 10988)
Link: https://ncbi.nlm.nih.gov/gene/10988
